prochlorperazine-4439
Homo sapiens, Harmonizome dataset CMAP Signatures of Differentially Expressed Genes for Small Molecules

Set type: small molecule perturbation
Association: gene-small molecule associations by differential expression of gene following small molecule perturbation
Measurement: gene expression by microarray

Increased expression (99):
- INHBA (inhibin subunit beta A)
- COL16A1 (collagen type XVI alpha 1 chain)
- IL24 (interleukin 24)
- EGR2 (early growth response 2)
- ARTN (artemin)
- RNASEL (ribonuclease L)
- TBKBP1 (TBK1 binding protein 1)
- CLCN7 (Cl-/H+ antiporter 7)
- PTGER3 (prostaglandin E receptor 3)
- RGS4 (regulator of G protein signaling 4)
- DOK4 (docking protein 4)
- SYT1 (synaptotagmin 1)
- CDO1 (cysteine dioxygenase type 1)
- VPS9D1 (VPS9 domain containing 1)
- ST3GAL6 (ST3 beta-galactoside alpha-2,3-sialyltransferase 6)
- TAS2R1 (taste 2 receptor member 1)
- ZFP64 (ZFP64 zinc finger protein)
- TBC1D8 (TBC1 domain family member 8)
- C22orf46P (chromosome 22 open reading frame 46, pseudogene)
- KLF3 (KLF transcription factor 3)
- ZBTB20 (zinc finger and BTB domain containing 20)
- SMPD1 (sphingomyelin phosphodiesterase 1)
- ZNF235 (zinc finger protein 235)
- SWAP70 (switching B cell complex subunit SWAP70)
- PTGS2 (prostaglandin-endoperoxide synthase 2)
- GAL3ST4 (galactose-3-O-sulfotransferase 4)
- TRAPPC9 (trafficking protein particle complex subunit 9)
- PIP5K1A (phosphatidylinositol-4-phosphate 5-kinase type 1 alpha)
- ICOSLG (inducible T cell costimulator ligand)
- HERPUD1 (homocysteine inducible ER protein with ubiquitin like domain 1)
- RND1 (Rho family GTPase 1)
- IL1RN (interleukin 1 receptor antagonist)
- ALOXE3 (arachidonate epidermal lipoxygenase 3)
- HUS1 (HUS1 checkpoint clamp component)
- ATF3 (activating transcription factor 3)
- DUSP1 (dual specificity phosphatase 1)
- HLA-DRB1 (major histocompatibility complex, class II, DR beta 1)
- SMARCA1 (SNF2 related chromatin remodeling ATPase 1)
- JUND (JunD proto-oncogene, AP-1 transcription factor subunit)
- KCNJ2 (potassium inwardly rectifying channel subfamily J member 2)
- LRCH1 (leucine rich repeats and calponin homology domain containing 1)
- RELB (RELB proto-oncogene, NF-kB subunit)
- HMOX1 (heme oxygenase 1)
- SH3BP2 (SH3 domain binding protein 2)
- CEMIP (cell migration inducing hyaluronidase 1)
- ZFP36L2 (ZFP36 like 2 zinc finger CCCH-type)
- DKFZP434C153
- LRRFIP1 (LRR binding FLII interacting protein 1)
- CEACAM7 (CEA cell adhesion molecule 7)
- TEP1 (telomerase associated protein 1)
- KCNH2 (potassium voltage-gated channel subfamily H member 2)
- ADAMTS1 (ADAM metallopeptidase with thrombospondin type 1 motif 1)
- ETV1 (ETS variant transcription factor 1)
- CHRNB3 (cholinergic receptor nicotinic beta 3 subunit)
- ZFPL1 (zinc finger protein like 1)
- KLHL18 (kelch like family member 18)
- ZMIZ2 (zinc finger MIZ-type containing 2)
- ATP8A1 (ATPase phospholipid transporting 8A1)
- INSIG1 (insulin induced gene 1)
- CA2 (carbonic anhydrase 2)
- IGKV1D-13 (immunoglobulin kappa variable 1D-13)
- NEAT1 (nuclear paraspeckle assembly transcript 1)
- MMP10 (matrix metallopeptidase 10)
- GK (glycerol kinase)
- CXCL8 (C-X-C motif chemokine ligand 8)
- IL6 (interleukin 6)
- CXCL3 (C-X-C motif chemokine ligand 3)
- MMP13 (matrix metallopeptidase 13)
- ITGA2 (integrin subunit alpha 2)
- KLF13 (KLF transcription factor 13)
- NPTXR (neuronal pentraxin receptor)
- CBS (cystathionine beta-synthase)
- KRT16 (keratin 16)
- SNX29 (sorting nexin 29)
- DHRS9 (dehydrogenase/reductase 9)
- NUPR1 (nuclear protein 1, transcriptional regulator)
- TRIB3 (tribbles pseudokinase 3)
- NDNF (neuron derived neurotrophic factor)
- SQSTM1 (sequestosome 1)
- DDIT3 (DNA damage inducible transcript 3)
- CTBP2 (C-terminal binding protein 2)
- AMIGO2 (adhesion molecule with Ig like domain 2)
- LINC00260 (long independently transcribed non-coding RNA 260)
- PPARA (peroxisome proliferator activated receptor alpha)
- LAPTM5 (lysosomal protein transmembrane 5)
- HSPA6 (heat shock protein family A (Hsp70) member 6)
- DMRT1 (doublesex and mab-3 related transcription factor 1)
- PDE8B (phosphodiesterase 8B)
- PRAMEF10 (PRAME family member 10)
- ZNF165 (zinc finger protein 165)
- TMEFF1 (transmembrane protein with EGF like and two follistatin like domains 1)
- KLHL24 (kelch like family member 24)
- NPC1 (NPC intracellular cholesterol transporter 1)
- MAGEA5P (MAGE family member A5, pseudogene)
- CBLC (Cbl proto-oncogene C)
- PROZ (protein Z, vitamin K dependent plasma glycoprotein)
- H3C11 (H3 clustered histone 11)
- TNFAIP3 (TNF alpha induced protein 3)
- GLI2 (GLI family zinc finger 2)

Decreased expression (96):
ASPHD1 MNX1 NAG18 PIGZ H4C3 MGP LYRM9 DTL ORC1 MCM10 CNTLN BAK1 BEX1 OGDHL SLC66A1 CCNE2 LHPP H2BC14 KLHL36 KLHL29 METTL16 SMO FRMD1 PITX2 CWF19L1
FBXO22 CDC25A NEUROD4 CD82 DENND2D LRP3 FRS2 VAV1 IFNA14 SPINK5 CCT6B TIAM2 TRMT2A C1orf105 C1QTNF3 PARP6 OLFML2B MXRA8 PRKG2 SELL MX1 ZNF280B GLB1L2 SULT2B1 CFAP45
NPY1R DNAAF11 AGMAT ENO3 XRCC3 LEFTY1 MTA2 TNFRSF8 EDAR ZNF528 RAB3IL1 COL9A3 IRF2BP1 SLITRK5 BDH1 IL22 VN1R1 SCML2 TAF15 HSF2BP IQSEC2 SPTBN2 DPY19L1P1 GTF3C5 ALG12
ZNF205 ADAP2 STXBP6 INCENP CASZ1 JMJD4 FMOD SOSTDC1 ZNF76 NME5 GTF2A1 NTSR1 YIF1B PDE12 SLC3A1 AOC2 UGT8 PLA1A SCN10A SYCP2 KIRREL1
